Set: CPC006 HA1E 24H-dibutyryl-camp, sodium salt-10.0
Species: Homo sapiens
Database: Enrichr library LINCS L1000 Chem Pert
Set type: genes differentially expressed after treatment with a drug or compound
Resource: https://clue.io/

Up-regulated or higher (29):
APOA1, ASCL1, C1QA, CCDC86, CDH3, DTNA, EPS8L1, GNG5, GPATCH8, HAVCR1, IFT122, IFT22, IL12A, KAZN, LMBR1L, NCAPD2, NPDC1, PBX1, PGAM1, PMEPA1, SIGLEC8, STUM, TBC1D1, TG, USP15,
ZNF783, ZWINT, ZXDB, ZXDC

Down-regulated or lower (17):
- AKR1C1 (aldo-keto reductase family 1 member C1)
- CSNK2A1 (casein kinase 2 alpha 1)
- ATP6V1D (ATPase H+ transporting V1 subunit D)
- ADCY2 (adenylate cyclase 2)
- GATA3 (GATA binding protein 3)
- CDH2 (cadherin 2)
- ARHGAP35 (Rho GTPase activating protein 35)
- ACSBG1 (acyl-CoA synthetase bubblegum family member 1)
- GABBR2 (gamma-aminobutyric acid type B receptor subunit 2)
- DHRS12 (dehydrogenase/reductase 12)
- ARPP19 (cAMP regulated phosphoprotein 19)
- RALGDS (ral guanine nucleotide dissociation stimulator)
- TIPARP (TCDD inducible poly(ADP-ribose) polymerase)
- ASAP3 (ArfGAP with SH3 domain, ankyrin repeat and PH domain 3)
- CD7 (CD7 molecule)
- ASMT (acetylserotonin O-methyltransferase)
- BAHD1 (bromo adjacent homology domain containing 1)
